Organism: Homo sapiens
Source: Harmonizome dataset Tahoe Therapeutics Tahoe 100M Perturbation Atlas
Set type: drug perturbation
Association: gene-drug perturbation associations by differential expression of gene following drug perturbation
Measurement: gene expression by RNA-seq

Increased expression (100):
COL6A3 NDRG1 ELL2 NAMPT MT2A HSPA5 FAM13A LOX ARRDC3 ERRFI1 ATP13A3 HOOK2 LOXL2 TRIO ZNF292 GOLGA4 TRA2A ESYT2 SPTBN1 RAB8B SPAG9 LMAN1 HIP1 RLF COG5
SKIC3 STC1 CLINT1 SFTPA2 KMT2E FOXJ3 ERO1A MATR3 TPR RICTOR CXCL8 SEC23A ADM HDLBP GAPDH TOP2A DPYSL2 TFG HSP90B1 KLF7 SRP54 PJA2 SLC2A3 COPA YTHDC1
RBM39 RAB1A BHLHE40 AKAP12 WTAP STAT3 GNAI3 SGCE SLC25A37 CD109 MARCHF6 AVL9 AKAP13 KLHDC10 SUCO RPS2 YWHAZ SFXN1 DDIT4 MBD5 HIF1A FMNL2 MORF4L2 WDFY3 FAM13B
AP2B1 FXR1 EIF2AK3 ANO6 CCNI GOLT1B GPBP1 ECE1 KDM3A ITGB1 AFF4 TMEM41B P4HA1 NACA HNRNPDL NT5C2 RINT1 SCARB2 GPR107 FRMD6 SEC24D DYNC1LI2 UGCG MTF2 ZNF217

Decreased expression (100):
- IGFBP3 (insulin like growth factor binding protein 3)
- TGFBI (transforming growth factor beta induced)
- POTEF (POTE ankyrin domain family member F)
- PSD3 (pleckstrin and Sec7 domain containing 3)
- CALD1 (caldesmon 1)
- VCL (vinculin)
- F3 (coagulation factor III, tissue factor)
- TIMP3 (TIMP metallopeptidase inhibitor 3)
- CDH13 (cadherin 13)
- TMEM158 (transmembrane protein 158)
- VEGFA (vascular endothelial growth factor A)
- MAP1B (microtubule associated protein 1B)
- ENO1 (enolase 1)
- ZC3HAV1 (zinc finger CCCH-type containing, antiviral 1)
- SEMA5A (semaphorin 5A)
- TMSB10 (thymosin beta 10)
- NAV1 (neuron navigator 1)
- TPM1 (tropomyosin 1)
- TNS3 (tensin 3)
- AGAP1 (ArfGAP with GTPase domain, ankyrin repeat and PH domain 1)
- VIM (vimentin)
- CDK6 (cyclin dependent kinase 6)
- FN1 (fibronectin 1)
- IL6 (interleukin 6)
- PRSS23 (serine protease 23)
- TMEM165 (transmembrane protein 165)
- SPARC (secreted protein acidic and cysteine rich)
- PTPN12 (protein tyrosine phosphatase non-receptor type 12)
- HMGA2 (high mobility group AT-hook 2)
- DPYD (dihydropyrimidine dehydrogenase)
- COL1A1 (collagen type I alpha 1 chain)
- COL5A1 (collagen type V alpha 1 chain)
- GOLGB1 (golgin B1)
- VEGFC (vascular endothelial growth factor C)
- TFPI2 (tissue factor pathway inhibitor 2)
- SRRM2 (serine/arginine repetitive matrix 2)
- FBXL7 (F-box and leucine rich repeat protein 7)
- INTS6 (integrator complex subunit 6)
- GBE1 (1,4-alpha-glucan branching enzyme 1)
- SEPTIN7 (septin 7)
- SERPINE2 (serpin family E member 2)
- KAZN (kazrin, periplakin interacting protein)
- HNRNPA2B1 (heterogeneous nuclear ribonucleoprotein A2/B1)
- HLA-B (major histocompatibility complex, class I, B)
- COL7A1 (collagen type VII alpha 1 chain)
- ERC2 (ELKS/RAB6-interacting/CAST family member 2)
- RASAL2 (RAS protein activator like 2)
- GNB1 (G protein subunit beta 1)
- EXT1 (exostosin glycosyltransferase 1)
- GLIS3 (GLIS family zinc finger 3)
- SLPI (secretory leukocyte peptidase inhibitor)
- PHLDA1 (pleckstrin homology like domain family A member 1)
- PTPRK (protein tyrosine phosphatase receptor type K)
- MT1X (metallothionein 1X)
- COL6A1 (collagen type VI alpha 1 chain)
- HSP90AA1 (heat shock protein 90 alpha family class A member 1)
- FTH1 (ferritin heavy chain 1)
- COL1A2 (collagen type I alpha 2 chain)
- ANKRD11 (ankyrin repeat domain 11)
- PKM (pyruvate kinase M1/2)
- ZMYND8 (zinc finger MYND-type containing 8)
- ZSWIM6 (zinc finger SWIM-type containing 6)
- VDAC1 (voltage dependent anion channel 1)
- HERC4 (HECT and RLD domain containing E3 ubiquitin protein ligase 4)
- PFKFB4 (6-phosphofructo-2-kinase/fructose-2,6-biphosphatase 4)
- MGLL (monoglyceride lipase)
- PDLIM5 (PDZ and LIM domain 5)
- SEMA3A (semaphorin 3A)
- AUTS2 (activator of transcription and developmental regulator AUTS2)
- TPM4 (tropomyosin 4)
- ROS1 (ROS proto-oncogene 1, receptor tyrosine kinase)
- KMT2C (lysine methyltransferase 2C)
- RHOA (ras homolog family member A)
- BRD4 (bromodomain containing 4)
- HLA-A (major histocompatibility complex, class I, A)
- SOX5 (SRY-box transcription factor 5)
- RALY (RALY heterogeneous nuclear ribonucleoprotein)
- DNAH11 (dynein axonemal heavy chain 11)
- IL7R (interleukin 7 receptor)
- ABL2 (ABL proto-oncogene 2, non-receptor tyrosine kinase)
- FRMD4A (FERM domain containing 4A)
- LDHA (lactate dehydrogenase A)
- MYADM (myeloid associated differentiation marker)
- MAP4 (microtubule associated protein 4)
- TSC22D1 (TSC22 domain family member 1)
- VPS13B (vacuolar protein sorting 13 homolog B)
- EIF4G3 (eukaryotic translation initiation factor 4 gamma 3)
- ANKRD12 (ankyrin repeat domain 12)
- TRIP12 (thyroid hormone receptor interactor 12)
- SND1 (staphylococcal nuclease and tudor domain containing 1)
- ACTR3 (actin related protein 3)
- TAOK1 (TAO kinase 1)
- UBE3C (ubiquitin protein ligase E3C)
- LMNA (lamin A/C)
- MED13 (mediator complex subunit 13)
- ARF4 (ARF GTPase 4)
- ZBTB20 (zinc finger and BTB domain containing 20)
- PTPRG (protein tyrosine phosphatase receptor type G)
- TFPI (tissue factor pathway inhibitor)
- CLMP (CXADR like cell adhesion molecule)

Gene list: Flutamide_SW 1088
Flutamide perturbation in SW 1088 cell line (Tahoe Therapeutics)
